Compound: Prestwick-1100
Species: Homo sapiens
Database: DSigDB
Evidence: expression signature from Connectivity Map microarrays

Up in MCF7 cells (4):
- BAX (BCL2 associated X, apoptosis regulator)
- HIRA (histone cell cycle regulator)
- LMNB1 (lamin B1)
- PIP5K1A (phosphatidylinositol-4-phosphate 5-kinase type 1 alpha)
